Organism: Homo sapiens
Source: Enrichr library LINCS L1000 Chem Pert
Set type: genes differentially expressed after treatment with a drug or compound
Resource: https://clue.io/

Up-regulated or higher (10):
ADCY2, ARL6IP4, BAHD1, CCNH, CENPM, COL4A3, CR2, CREM, GDPD5, POLD4

Down-regulated or lower (9):
- CASP1 (caspase 1)
- CMPK1 (cytidine/uridine monophosphate kinase 1)
- CPNE3 (copine 3)
- DDX28 (DEAD-box helicase 28)
- DICER1 (dicer 1, ribonuclease III)
- PCLAF (PCNA clamp associated factor)
- SYNRG (synergin gamma)
- ZNF821 (zinc finger protein 821)
- ZNF83 (zinc finger protein 83)

Set: CPC005 MCF7 6H-fluocinonide-10.0
